# CPC014 A549 24H-s1014-10.0

Organism: Homo sapiens
Source: Enrichr library LINCS L1000 Chem Pert
Set type: genes differentially expressed after treatment with a drug or compound
Resource: https://clue.io/

Up-regulated or higher (110):
- HILPDA (hypoxia inducible lipid droplet associated)
- ANK2 (ankyrin 2)
- OLFML2B (olfactomedin like 2B)
- TRIM13 (tripartite motif containing 13)
- CBFA2T2 (CBFA2/RUNX1 partner transcriptional co-repressor 2)
- NPRL3 (NPR3 like, GATOR1 complex subunit)
- ABL1 (ABL proto-oncogene 1, non-receptor tyrosine kinase)
- HERC5 (HECT and RLD domain containing E3 ubiquitin protein ligase 5)
- DPY19L4 (dpy-19 like 4)
- GMFB (glia maturation factor beta)
- CEP68 (centrosomal protein 68)
- CREBBP (CREB binding lysine acetyltransferase)
- CCP110 (centriolar coiled-coil protein 110)
- ARID3B (AT-rich interaction domain 3B)
- S100A13 (S100 calcium binding protein A13)
- EHD2 (EH domain containing 2)
- BAG4 (BAG cochaperone 4)
- TANC2 (tetratricopeptide repeat, ankyrin repeat and coiled-coil containing 2)
- TGFBR2 (transforming growth factor beta receptor 2)
- GDF10 (growth differentiation factor 10)
- PKP3 (plakophilin 3)
- DEXI (Dexi homolog)
- STK10 (serine/threonine kinase 10)
- APBA1 (amyloid beta precursor protein binding family A member 1)
- ADAMTS8 (ADAM metallopeptidase with thrombospondin type 1 motif 8)
- EMG1 (EMG1 N1-specific pseudouridine methyltransferase)
- TALDO1 (transaldolase 1)
- CA3 (carbonic anhydrase 3)
- DNM1L (dynamin 1L)
- HTR3A (5-hydroxytryptamine receptor 3A)
- LGI1 (leucine rich glioma inactivated 1)
- FZR1 (fizzy and cell division cycle 20 related 1)
- GHR (growth hormone receptor)
- INF2 (inverted formin 2)
- TNFAIP8 (TNF alpha induced protein 8)
- GNB5 (G protein subunit beta 5)
- CHRND (cholinergic receptor nicotinic delta subunit)
- BATF (basic leucine zipper ATF-like transcription factor)
- CPSF7 (cleavage and polyadenylation specific factor 7)
- ATP2B1 (ATPase plasma membrane Ca2+ transporting 1)
- ERG28 (ergosterol biosynthesis 28 homolog)
- CASP1 (caspase 1)
- ARHGAP28 (Rho GTPase activating protein 28)
- CTNNA1 (catenin alpha 1)
- CLDN15 (claudin 15)
- CIZ1 (CDKN1A interacting zinc finger protein 1)
- HUNK (hormonally up-regulated Neu-associated kinase)
- DTX2 (deltex E3 ubiquitin ligase 2)
- CLU (clusterin)
- IL16 (interleukin 16)
- EDEM1 (ER degradation enhancing alpha-mannosidase like protein 1)
- FRYL (FRY like transcription coactivator)
- MAP2K2 (mitogen-activated protein kinase kinase 2)
- DPT (dermatopontin)
- FRS2 (fibroblast growth factor receptor substrate 2)
- AHR (aryl hydrocarbon receptor)
- ATRAID (all-trans retinoic acid induced differentiation factor)
- ELP4 (elongator acetyltransferase complex subunit 4)
- CCL17 (C-C motif chemokine ligand 17)
- LMO4 (LIM domain only 4)
- CACYBP (calcyclin binding protein)
- EP400 (E1A binding protein p400)
- CYP1A2 (cytochrome P450 family 1 subfamily A member 2)
- ALG12 (ALG12 alpha-1,6-mannosyltransferase)
- DGCR6L (DiGeorge syndrome critical region gene 6 like)
- HUS1 (HUS1 checkpoint clamp component)
- CA12 (carbonic anhydrase 12)
- CLCN7 (Cl-/H+ antiporter 7)
- GMNN (geminin DNA replication inhibitor)
- CDK2AP1 (cyclin dependent kinase 2 associated protein 1)
- CFAP45 (cilia and flagella associated protein 45)
- ARIH1 (ariadne RBR E3 ubiquitin protein ligase 1)
- NAXD (NAD(P)HX dehydratase)
- GGCX (gamma-glutamyl carboxylase)
- NOTCH1 (notch receptor 1)
- EPS15 (epidermal growth factor receptor pathway substrate 15)
- NOP14-AS1 (NOP14 antisense RNA 1)
- FBXO24 (F-box protein 24)
- DNAJC9 (DnaJ heat shock protein family (Hsp40) member C9)
- ATXN2L (ataxin 2 like)
- HK1 (hexokinase 1)
- CASP6 (caspase 6)
- CD40 (CD40 molecule)
- CHRDL1 (chordin like 1)
- GNL3L (G protein nucleolar 3 like)
- WSB1 (WD repeat and SOCS box containing 1)
- SHTN1 (shootin 1)
- CHD5 (chromodomain helicase DNA binding protein 5)
- CA14 (carbonic anhydrase 14)
- PLPBP (pyridoxal phosphate binding protein)
- EIF3K (eukaryotic translation initiation factor 3 subunit K)
- CNPPD1 (cyclin Pas1/PHO80 domain containing 1)
- APOE (apolipoprotein E)
- ATP6V0E1 (ATPase H+ transporting V0 subunit e1)
- HTR5A (5-hydroxytryptamine receptor 5A)
- CDO1 (cysteine dioxygenase type 1)
- ASCL1 (achaete-scute family bHLH transcription factor 1)
- CPN2 (carboxypeptidase N subunit 2)
- AAGAB (alpha and gamma adaptin binding protein)
- NR1H2 (nuclear receptor subfamily 1 group H member 2)
- CLTA (clathrin light chain A)
- PPP2R5D (protein phosphatase 2 regulatory subunit B'delta)
- KCNJ12 (potassium inwardly rectifying channel subfamily J member 12)
- ALDH1L1 (aldehyde dehydrogenase 1 family member L1)
- CBLL1 (Cbl proto-oncogene like 1)
- NUP214 (nucleoporin 214)
- ZNF589 (zinc finger protein 589)
- DSG2 (desmoglein 2)
- KBTBD2 (kelch repeat and BTB domain containing 2)
- ETV2 (ETS variant transcription factor 2)

Down-regulated or lower (82):
- CIAO3 (cytosolic iron-sulfur assembly component 3)
- CLSTN1 (calsyntenin 1)
- IKBKE (inhibitor of nuclear factor kappa B kinase subunit epsilon)
- ASF1B (anti-silencing function 1B histone chaperone)
- DUSP3 (dual specificity phosphatase 3)
- HEMK1 (HemK methyltransferase 1, mitochondrial release factors N(5)-glutamine)
- ADAM3A (ADAM metallopeptidase domain 3A (pseudogene))
- FBN1 (fibrillin 1)
- DAXX (death domain associated protein)
- JMJD6 (jumonji domain containing 6, arginine demethylase and lysine hydroxylase)
- CDC27 (cell division cycle 27)
- MYL9 (myosin light chain 9)
- ADCY2 (adenylate cyclase 2)
- GATA3 (GATA binding protein 3)
- ATP6V1C1 (ATPase H+ transporting V1 subunit C1)
- FGA (fibrinogen alpha chain)
- CLEC7A (C-type lectin domain containing 7A)
- DEGS1 (delta 4-desaturase, sphingolipid 1)
- ALDH18A1 (aldehyde dehydrogenase 18 family member A1)
- HLA-DQB1 (major histocompatibility complex, class II, DQ beta 1)
- ADCY1 (adenylate cyclase 1)
- PTMA (prothymosin alpha)
- SNCA (synuclein alpha)
- CD8B (CD8 subunit beta)
- CHML (CHM like Rab escort protein)
- KIFBP (kinesin family binding protein)
- DKK3 (dickkopf Wnt signaling pathway inhibitor 3)
- DMAC2 (distal membrane arm assembly component 2)
- LSR (lipolysis stimulated lipoprotein receptor)
- ZNF91 (zinc finger protein 91)
- ATG2B (autophagy related 2B)
- STAT5B (signal transducer and activator of transcription 5B)
- BMP3 (bone morphogenetic protein 3)
- ESRRA (estrogen related receptor alpha)
- MRPS2 (mitochondrial ribosomal protein S2)
- FOXG1 (forkhead box G1)
- FIRRM (FIGNL1 interacting regulator of recombination and mitosis)
- CHD7 (chromodomain helicase DNA binding protein 7)
- EPHA3 (EPH receptor A3)
- ZNF862 (zinc finger protein 862)
- CD7 (CD7 molecule)
- CDC14B (cell division cycle 14B)
- EHD1 (EH domain containing 1)
- NRCAM (neuronal cell adhesion molecule)
- TNIP1 (TNFAIP3 interacting protein 1)
- NUP93 (nucleoporin 93)
- HCG4 (HLA complex group 4)
- ESS2 (ess-2 spliceosome associated protein)
- ARMC9 (armadillo repeat containing 9)
- ATP6V1D (ATPase H+ transporting V1 subunit D)
- AGL (amylo-alpha-1,6-glucosidase and 4-alpha-glucanotransferase)
- NALF2 (NALCN channel auxiliary factor 2)
- PPID (peptidylprolyl isomerase D)
- TOR1A (torsin family 1 member A)
- BLK (BLK proto-oncogene, Src family tyrosine kinase)
- FKBP4 (FKBP prolyl isomerase 4)
- CCNC (cyclin C)
- CEACAM21 (CEA cell adhesion molecule 21)
- IL1B (interleukin 1 beta)
- GM2A (ganglioside GM2 activator)
- EED (embryonic ectoderm development)
- RFC2 (replication factor C subunit 2)
- OPLAH (5-oxoprolinase, ATP-hydrolysing)
- ATXN7L1 (ataxin 7 like 1)
- CIB2 (calcium and integrin binding family member 2)
- BCLAF1 (BCL2 associated transcription factor 1)
- KXD1 (KxDL motif containing 1)
- AURKA (aurora kinase A)
- THAP11 (THAP domain containing 11)
- BBS4 (Bardet-Biedl syndrome 4)
- RNF128 (ring finger protein 128)
- PTPN13 (protein tyrosine phosphatase non-receptor type 13)
- ASMT (acetylserotonin O-methyltransferase)
- ARFIP1 (ARF interacting protein 1)
- CASP10 (caspase 10)
- PODNL1 (podocan like 1)
- EPS8L2 (EPS8 signaling adaptor L2)
- BTC (betacellulin)
- EIF4EBP1 (eukaryotic translation initiation factor 4E binding protein 1)
- ADGRB3 (adhesion G protein-coupled receptor B3)
- DUSP7 (dual specificity phosphatase 7)
- PPIB (peptidylprolyl isomerase B)
